Gene set: L-744832
Species: Homo sapiens
Database: Enrichr library LINCS L1000 Chem Pert Consensus Sigs
Set type: genes differentially expressed after treatment with a drug or compound
Resource: https://maayanlab.cloud/sigcom-lincs/#/Download

Up-regulated or higher (245):
ACAT2, ACSL1, ADM, AGT, AHSG, AHSP, AIF1, AK4, AKR1C1, AKR1C2, AKR1C3, ALAS2, ALCAM, ALOX5, AMBP, ANXA3, APOA2, APOC1, APOH, AQP1, AQP9, ARG1, ASGR1, ASNS, ATF4,
BCAT1, BGN, BID, BLVRB, CA2, CADM1, CCK, CD300A, CD74, CD99, CDC42BPB, CDKN1A, CEBPB, CEMIP, CFB, CFI, CHEK1, CHI3L1, CHST15, CHST2, COCH, COL1A2, COPZ2, CP, CRIP2,
CSRP1, CX3CR1, CYTL1, DAAM2, DCUN1D4, DENND5A, DHCR24, DHCR7, DKK3, DLK1, DLX2, DMTN, DNAJA3, DNAJC12, DOK5, DPP4, DYRK3, EBP, EHBP1L1, EIF4EBP1, EIF5, EIF5A, ELL2, ELOVL1, ENG,
FADS1, FADS2, FAM171A1, FHL1, FKBP10, FKBP5, FLNA, FNBP1, G0S2, G6PD, GDF15, GGH, GHR, GJB1, GLUD1, GLUD2, GNAS, GOLT1B, GPX7, GRP, GUCY1A1, HACD1, HBB, HBD, HEG1,
HMOX1, HOXB13, HP, ID1, IDE, IGLL1, IL13RA2, IL1R1, IL2RG, IL6ST, ILK, INHBA, IRAK1, ITIH2, KRT18, LAMB3, LAPTM4B, LAPTM5, LARP6, LCP1, LEF1, LGALS3BP, LOX, LPIN1, LRRC15,
LST1, LTF, LY96, LYPD1, MAFB, MAGED1, MAPT, MET, MGAT4B, MICAL2, MLC1, MMP7, MN1, MOXD1, MTHFD2, NACC2, NID1, NKX2-2, NKX3-1, NNMT, NOL4, NPDC1, NPY, NQO1, NSMF,
ODAM, ORM1, PADI2, PAQR6, PCOLCE, PCP4, PCSK6, PDE4A, PDGFC, PDIA5, PDLIM7, PEA15, PF4, PGGHG, PHLDA1, POPDC3, PPBP, PPIF, PRKCB, PRKCH, PSAT1, PTGS2, PTX3, RAB31, RAD23B,
RBM34, RBP1, RBP4, RCN1, RHOB, RIC8A, RIPK2, RNF167, SC5D, SCD, SCG5, SCML1, SDC2, SELENOP, SEMA3C, SERPINA1, SERPINA7, SERPINC1, SFTPA2, SH3GLB1, SH3TC1, SHC1, SIRT3, SLBP, SLC14A1,
SLC25A14, SLC2A1, SLC38A2, SLC4A1, SLC7A1, SLC7A11, SLCO3A1, SMC1A, SMOX, SNX7, SORBS1, SORL1, SPON1, SPP1, SQLE, STEAP1, SULF1, SUPV3L1, TACSTD2, TAL1, TALDO1, TAPBP, TBPL1, TCIRG1, TF,
TGFB1, TGFBI, THBS2, TM4SF1, TPBG, TPM4, TRAM1, TREM1, TSPAN6, TSPAN8, TTR, TUBA4A, UBQLN2, UCHL1, UXS1, VCAN, WIPI1, ZFP36L1, ZMYM2, ZYX

Down-regulated or lower (247):
ABLIM1, ACE2, ACKR3, ACTG2, ADAMDEC1, ADAMTS5, ADCY9, AGPAT5, AKAP12, AKR1B1, ALDH1A1, ALOX5AP, ANK2, ANXA13, AP1S2, AP5M1, AQP3, BACH2, BDH2, BIRC3, BNC2, BST2, BTG1, CA12, CAPN2,
CAV1, CAV2, CCL19, CCN1, CD14, CENPM, CERS6, CFD, CHMP2A, CLCA1, CLGN, COA1, COL14A1, COL15A1, COX17, CPQ, CRABP2, CRIP1, CSTA, CTBP2, CTSK, CXCL1, CXCL5, CXCL6, CYB5A,
CYC1, CYFIP2, CYP24A1, DAAM1, DACH1, DDX39A, DDX3Y, DDX60, DEFA5, DEFA6, DIDO1, DNMT1, DPEP1, DPT, DRC9, EIF1AY, EIF3G, ENPEP, EPB41L4B, EPS8, ERBB2, FABP6, FAM3C, FBXO21, FCGBP,
FIS1, FMO1, FRAT2, FXYD2, FXYD3, GATA6, GATM, GCNT3, GPD1L, GTPBP8, GULP1, HACL2, HERC5, HERC6, HLA-DMB, HPGD, HSD11B2, IDH3B, IFI27, IFIT1, IFT74, IL33R, IMPDH2, ING3, IRS1,
ISG20, JMJD1C, KDM5D, KLHDC2, KRT6A, KRT81, LACTB2, LEPROTL1, LGALS1, LGR4, LRCH4, LTB, LUC7L3, MAOA, MED1, MED24, MEF2C, MLPH, MRPS16, MS4A6A, MT1E, MT1X, MUC2, MX1, MYB,
MYCN, MYLIP, NAXD, NBEA, NDRG2, NDUFA1, NDUFB2, NFATC3, NIP7, NME3, NOP53, NPIPB3, NR3C2, NR4A2, NUDT15, OAS1, OAT, OLFM4, ORC5, OSR2, P2RY14, PARM1, PBX1, PCK1, PDGFD,
PDGFRA, PDGFRL, PDSS1, PDZK1, PFKM, PGAM1, PGAP3, PI3, PIK3C2B, PLAT, PLCB4, PLCE1, PLCH1, PLEKHJ1, PLK2, PLPP3, PLS1, PMP22, POLG2, POP5, PPP1CC, PPP1R9A, PPP2R5E, PTER, PTGER4,
PUM3, PYCARD, RAB25, RARRES1, REG1A, REG1B, REG3A, RGS13, RGS2, RNASE1, RNFT2, RUVBL1, S100A14, S100A7, S100A8, S100A9, SCGB1D2, SCGB2A2, SEC23B, SELE, SEMA6A, SERPINB2, SERPINB3, SERPINB4, SERPINF1,
SFRP1, SGK1, SH3BGRL, SIAH1, SLC16A4, SLC25A5, SLC38A1, SLC4A4, SMARCD2, SPARCL1, SPINK4, STAG3, STAP1, SUCLG1, SUCLG2, SULT1C2, SYNE1, SYNJ2BP, TBC1D31, TFF1, TFF3, TFPI2, TGFBR3, TJP3, TMEM176B,
TMEM45A, TOMM34, TOX3, TPCN1, TPPP3, TRAPPC6A, TSPAN12, TTC39A, UBL3, UBL5, UPK1B, VPS28, WASHC4, YME1L1, ZBTB38, ZFPM2, ZNF12, ZNF136, ZNF224, ZNF551, ZNF589, ZNF91
